# TTC17

Organism: Homo sapiens
Source: CM4AI KOLF21J CRISPRi Gene Perturbation Atlas, Harmonizome

Up-regulated genes (218):
AAK1, ABCG5, ACTR3C, AIFM3, AKNAD1, AKR1C2, ANKRD2, ANXA1, AQP8, ARMH1, ATP5F1C, ATXN7, BCL2L15, BCO1, BMP3, C1orf105, C1QTNF12, C1QTNF7, C20orf204, C5AR2, CALHM2, CAMK2A, CAMK2B, CARMIL3, CATSPERH,
CBFA2T3, CCDC43, CCNP, CDKN2B, CEP295NL, CFAP45, CFAP74, CHPT1, CHRFAM7A, CHST5, CKM, CLEC12A, CLP1, CMPK2, COL17A1, COX7B2, CPA2, CPEB1, CSTL1, CTSW, CXCL13, CXCL2, CXorf65, CYB5R5, CYP27B1,
DAPP1, DCST1, DCT, DES, DGCR6, DIXDC1, DLK2, DLX5, DMP1, DNAJB11, DPRX, ECT2, EP300, ERFL, F5, FAM167A, FAM178B, FAM229A, FAM9B, FAT1, FBLN7, FCER2, FER1L6, FGF18, FGF8,
FLACC1, FNDC11, FOXN4, GADL1, GALNT5, GATA1, GGN, GIMAP1, GNGT2, GORASP1, GPR150, GPR52, GRP, H3-5, HBD, HEPN1, HES3, HESX1, HGD, HHIPL1, HSD3B7, HSPB6, IBSP, IDS, IFITM10,
IHO1, IL15RA, IL5, IL6, ITGAL, KCNK15, KCNK4, KCTD2, KDM1B, KLHL1, KLHL26, KLHL31, KLK4, LBHD1, LCT, LHX2, LHX6, LTA, MAEL, MAGEB17, MCCD1, MEIKIN, MEPE, MESP1, MINDY4,
MISP, MMP19, MRPL42, MS4A10, MS4A5, MUC16, NACAD, NCR3LG1, NLRP1, NOL3, NOL4, NPPB, ODAD1, OR10AG1, OR2A5, OR56B1, OR5B2, OTP, P2RY2, P2RY8, PAPSS1, PAQR9, PAX7, PCDHGA12, PDE9A,
PDIA2, PECAM1, PIH1D1, PIRT, PKDREJ, PKNOX2, PLGLB1, PLPP3, PRB3, PRDM1, RBM48, RBPJL, RGPD5, RHCG, RHOBTB1, RIDA, RIMBP2, RNF183, SAV1, SCN2B, SEL1L2, SH2D6, SHD, SLC23A1, SLC25A41,
SLC39A4, SLFN14, SNTA1, SNURF, SPAAR, SPACA5, SPACA6, SRCIN1, SRSF8, SSMEM1, STK32B, SULT1A3, TAC3, TAFA3, TBC1D3L, THSD8, THTPA, TICAM1, TMEM225, TMEM229B, TMEM86A, TMPRSS11F, TNFRSF17, TPRKB, TRHR,
TSGA13, TUBA4B, UMOD, UPK2, UTS2, VPS11, VSTM2A, WFDC13, XIRP2, XPNPEP2, ZAR1, ZC3H12D, ZNF30, ZNF511, ZNF672, ZNF878, ZNF98, ZP2
